Organism: Rattus norvegicus
Source: Enrichr library DrugMatrix
Set type: genes differentially expressed in rat or human cells and tissues after a compound
Resource: https://ntp.niehs.nih.gov/drugmatrix/

Up-regulated or higher (327):
Abhd14b Acaa2 Acadl Acadm Acads Acox1 Acox2 Acsl1 Acy1 Adh1c Adora1 Adora3 Adra2b Ahcy Ak2 Akr1c14 Alb Aldh3a2 Amacr Anxa1 Apoa2 Apoc1 Arhgap21 Aspg Tat
Atf3 Atp1b1 Atp5mc2 Atp5mc3 Atp5mf Atp5po Azgp1 B3gnt7 Baat Babam2 Bag3 Bckdhb Bet1 Bola1 Bri3 Btf3 C17h6orf62-ps1 C18h18orf32 C1qa C1qb C1qc Ca5a Calm2 Camk1 Capn15
Cbs Cd302 Cd74 Cept1 Cfl1 Chrac1 Ciao2a Cib2 Cisd1 Cisd3 Cldn3 Clpp Cmbl Cmc1 Cmpk1 Col18a1 Commd6 Copb2 Cox14 Cox5a Cox7b Cpt1a Ctdsp1 Ctsl Ctss
Cxcl1 Cyp1a2 Cyp2c11 Cyp2e1 Cyp2f4 Cyp3a9 Cyp4f6 Dapk1 Decr1 Degs1 Dgat2 Dnajc15 Uox Dpyd Ebp Ece1 Echdc2 Eci3 Eef1b2 Eef2 Ehhadh Eif2s1 Eif4a1 Enpp2 Ephx2
Esd F5 Faap24 Fbxw5 Fcgrt Fcna Fgf9 Fh Fmo3 Fmo5 Fos Foxa3 Ftcd Fth1 G0s2 Gamt Gchfr Gdf15 Gjb1 Gk Glmp Glod5 Gls2 Gnpnat1 Gsta3
Hacl1 Hexa Hmga2 Hmgcr Hmgcs1 Hp Hsd17b10 Hsd17b2 Hsd17b6 Hspa8 Hspb8 Hspe1 Idi1 Inhbe Inpp5d Insig2 Irf7 Isca1 Isca2 Isoc2b Jade1 Jagn1 Jtb Jun Kdelr1
Kdelr2 Kgd4 Klc4 Pnp Lamtor1 Ldha Lipc LOC100125365 LOC120101643 LOC366772 LOC679725 Ltap1 Maob Map2k5 Mat2b Mcee Mcrip2 Med21 Mfsd2a Mgst1 Mmp2 Mrpl18 Mrpl9 Msmo1 Msrb1
Mst1 Mtarc2 Mtss1 Mvd Myh9 Naxd Naxe Ndfip1 Ndufb8 Nedd4 Nherf1 Nit2 Nlgn2 Npc2 Nptxr Nr0b2 Nr1i2 Nsdhl Nubp1 Orm1 Os9 Ostf1 Papss2 Pccb Pdcd6ip
Pdia4 Peli1 Pfdn1 Plac8 Pnpla2 Pold4 Polr2g Pon2 Pop5 Popdc2 Ppa1 Ppif Ppp1r3c Ppp4r3a Prdx2 Prodh1 Prodh2 Psma5 Psma6 Psmb3 Psmb7 Psmc2 Psme1 Psme4 Psmg1
Pts Pttg1ip Qprt Rab17 Rab5if Rack1 Rbis Rbm8a Rbp1 Rcl1 Retreg1 Retsat RGD1561181 RGD1564906 RGD1565157 Rida Rmnd5a Rnaset2 Rpl10 Rpl10a Rpl32 Rps10 Rps15 Rps17 Rps19
Rps6 Rtcb Sar1b Sc5d Scarb1 Sdc2 Sdf2l1 Sdhd Sds Selenof Selenop Selenow Sephs2 Serpina10 Serpina11 Serpina3c Serpina3m Serpina3n Serping1 Slc22a18 Slc22a7 Slc25a25 Slc25a3 Slc25a33 Slc2a2
Slc31a2 Slc38a3 Slco2b1 Smco4 Smcp Smim14 Smpd1 Spp2 Sptbn1 Stard10 Stat2 Stmp1 Sult1a1 Sult1e1 Sult2a1 Tbca Tbce Tgoln2 Timm10 Tm9sf2 Tmed7 Tmem134 Tmem14c Tmem150a Tmem176a
Tmem205 Tmem223 Tmem254 Tmem256 Tmem41a Tmem97 Tmt1a Tnfsf12 Tns1 Tpsb2 Tsku Tst Txn1 Tyrobp Ube2l6 Unc50 Uqcrh Urah Use1 Uso1 Usp18 Usp2 Uxt Vps25 Vps29
Xylb Zfp36

Down-regulated or lower (273):
Nrep, Depp1, Fmo1, Akr1d1, Plau, Plg, Sccpdh, Pemt, Slc22a1, Psma1, Hibadh, Ibsp, Shmt2, Olig1, Cideb, Lhfpl3, Dpm2, Lias, Kcna2, Cd14, Serp1, Tnfrsf9, Mrpl43, Atp5f1d, Wfdc2,
Ninj1, Acta2, Csad, Rps3a, Grhpr, Tpt1, Sod1, Crot, Prph, C4bpa, Avpr1a, Ldhal1, Guk1, Ubqln1, Hao2, Ei24, Fabp1, Abcc2, Puf60, Ccdc47, Sparc, Tram1, Hrg, Nsmaf, Vtn,
Gckr, Pth2r, Ephx1, Slc10a1, Rps8, Ssr2, Dpys, Ccs, C1s, Gch1, Ugdh, Cavin3, F10, Itih4, Etfb, Mgat2, Ugp2, Cela1, Bmp1, Alas2, Anp32a, Cyp3a23-3a1, Hmgn1, Psenen, Dhtkd1,
Emc3, Mbl1, Tmed9, Mrpl17, Ccl6, C3, Pgap6, Txnip, Echs1, Sec11a, Bsg, Perp, Fabp7, Atp5f1a, HSD3B, Larp7, Akap4, Icam1, Dmac1, Katnbl1, Adi1, Vps51, Rpl6, Vdac2, Nipsnap3a,
Aldh6a1, Ndufa5, Lman1, Mkln1, Kynu, Pklr, Echdc1, Khk, Ca3, Gne, Vkorc1, Fzd5, Prdx4, Nipsnap1, Rps11, Lcat, Prkd3, Farsb, Lamp2, Gstt3, Myd88, Cycs, P4hb, Osgin1, Marchf6,
Pdia3, Trir, Gbe1, Urod, Gnmt, Rpl18, Vegfa, Acsl4, Itih3, C1h11orf58, Rarres2, Plpp3, Abcc6, Cebpa, Arg1, Cp, Cdc42, Cyp2c6, Scp2, G6pc1, Slc5a7, Gsta2, Rrp7a, Hadh, C9,
Aph1a, Asgr2, Sars1, Apoa5, Pgk1, Mif, Serbp1, S100b, H1f0, Mrps5, Ttc13, Asic3, Cxcl12, Cth, Gars1, Psma4, Taldo1, Sec11c, Ctsh, Ddc, Apcs, Commd8, Manf, Nt5e, Fbxo9,
Pabir1, Reln, Proc, Asgr1, Lamp1, Pacc1, Calm3, Bkgd, LOC685548, C13h1orf115, Aox1, Slc3a2, A2m, Clu, Apoa1, Gstm1, Upb1, Rab29, Rpl23, Stbd1, Ugt2b15, Abcb11, Pigr, Anapc5, Serpind1,
Adipor2, Atp5f1c, Crym, Etf1, Cxxc5, Erp29, Mtch2, Mrfap1, Akr1a1, Gdi2, Nr1h4, Canx, Bcas2, Lamtor2, Fetub, Lhpp, Sdf4, Rps20, Enpp3, Hnrnpk, Aifm1, Tars1, Gnb1, Ube2b, Ghdc,
Pxmp2, Atp5mc1, Fgb, Ptgr1, Rpl39, Arf5, Snw1, Glul, Suclg1, Abhd2, Ethe1, CES5, Cyp3a18, Mfn2, Clta, Nme2, Glyatl2, Cyb5a, Nupr1, Gc, Tmbim6, Pon1, Shfl, Arl8b, Hhex,
Comt, Sigmar1, UGT1A6, Mrps35, Ywhah, Aadat, Fads1, Afg3l2, Ndufa10l1, Dmgdh, Hspa5, Pck1, Fkbp1a, Psme2, Vdac3, Amfr, Uqcrc2, Sert1, Nudt4, Chmp5, Otc, Agxt2, Stmn1

Gene set: Cerivastatin-0.05 mg/kg in Corn Oil-Rat-Liver-0.25d
